Gene list: BRD-K49325049
Species: Homo sapiens
Database: Harmonizome dataset LINCS L1000 CMAP Chemical Perturbation Consensus Signatures
Set type: small molecule perturbation
Association: gene-small molecule associations by differential expression of gene following small molecule perturbation
Measurement: gene expression by L1000 assay

Increased expression (211):
GFOD1 CDO1 APOA1 CPB2 IL36RN ABCG5 C4BPB APOC3 GLT8D2 SERPIND1 SERPINC1 FER A1CF REEP1 AMBP AGXT APOB TTR F2 GAS2 ISCU ANG ITIH2 CCDC69 DCHS1
APOA2 GPN3 PRPH FABP1 PCK1 MAB21L2 RBFOX1 NAALAD2 AADAC UBE2N OTC FGL1 KNG1 UGT2B4 GET3 CEPT1 SERPINA10 LAPTM4A PREP AKAP11 LGALS4 ASGR1 ABCB4 PDZD2 IL6ST
TES ABCA8 AHSG TSHZ2 PRR15L UFM1 PROC SERPINA7 CHD1 ELOVL4 PRKAA1 SERPINA5 ALDH6A1 STK3 CDK5R1 TENM3 MTERF3 NEFM H2AC6 HOXD3 PJA2 HYAL1 PLPPR4 CRLF3 RAB33B
COX5B MCC PBK HSPBAP1 CPN2 CALD1 VTN OCRL PLG MRPS31 C6 PIGA SLC38A4 CDSN MEP1A SULT2A1 MDH1 PLA2G2A LCE2B NHS HCFC2 ATF2 IL36G ASCC3 FGF21
CFHR2 ANGPTL8 CHPT1 MTRR EPYC CRIPT RNF5 HAL PPIP5K2 RAD17 MEX3C CETN3 RNF139 ARHGAP5 EBF2 BEST1 GOT1 TMEM14A MMD VPS13B ARG1 PPP6C RB1 TMUB2 APOH
C8G PAPSS2 LGALSL TDO2 PDPN PRKACA SAR1B PKIA CD19 SEL1L TDG SKA1 RBMS3 SAR1A MAGEL2 MOAP1 PIK3C2A PSORS1C2 IMPA1 UCHL3 CALY OTULINL MARK4 MTTP DCP2
ACSL4 CRCT1 C8B SIRT5 GATM FLRT2 APCS CYP3A7 CRYBG3 PLEKHF2 F9 YPEL5 CRADD NTRK1 B4GAT1 FKTN SERPINA3 TM2D3 KCTD9 MIA3 IBA57 ATP10B AP3S1 TIMM17A INSL3
F10 TGM1 POP5 AFP TBCC HSD17B6 ACTR6 ATP8A1 EPHA3 CUL2 MFAP4 CLN5 NKX3-1 SPRR2B CSF3 FXYD7 CAPZA1 SYT1 GFRA2 TAF2 MRPS10 ITIH1 RIOK2 ROBO1 YBX2
NR0B2 NNAT HOXA4 SELE ASGR2 TNP1 NOD2 ACVR1B GJB1 H2AZ2 PROS1

Decreased expression (216):
LDHB PLCH1 OLIG2 BCR RAB36 ZNF74 ZNF43 AZU1 ANKRD6 GABRA6 SRRM2 ZNF93 SLC2A1 ANXA1 BCAN ZNF702P CFAP43 LRRC37A4P LMF1 CTDNEP1 GPR132 ZHX3 H2AX PPIL2 ANKMY1
LRP5L STX4 IKBKB CCL18 GGA2 KCNJ16 MCM7 KEAP1 CSF3R GRIA2 QSOX1 B4GALT5 MED15 DNAJC11 KCTD14 RASGRP1 MROH9 TNFRSF1A RFX7 PWP2 EIF4ENIF1 ZNF282 MGRN1 KLHL22 ACVR2B
GGTLC1 QTRT1 PSMB4 ZNF507 NMT1 GRIA4 TLE2 TOR3A S100A11 RCC1L DNMT3L PPFIA4 HMGA1 CPSF1 CABIN1 DEXI LAMA5 UBE2L3 GSTT2 ACADVL LRRN2 OBSL1 LDOC1 NBPF10 FAM120C
GGT1 LOC155060 GUCY2F EMSY GDF3 HMBS COMT ENO1 MCM6 DGS2 PHC1 FUT9 IL4R SETD4 HIP1R MAGEF1 CYP24A1 BCL2L13 ZER1 PHKA1 DNAI4 TACR1 IFNA10 NFIX LMNB2
CDCP1 E2F4 TSPOAP1 MRPS14 LPAR2 LRRC14 HOMER3 VAV3 MPO KRT36 PDE4A ZNF253 ENTREP1 ZNF675 FOXJ1 RAB27A WDR74 IFNA7 GLB1L2 MRPS34 TRAF3IP2 KDM5B IFNA16 ELANE BRWD1
CHD8 CFAP45 TRAPPC9 FAT1 PUF60 HGSNAT PRKCSH PERP CEBPD HIPK2 XIAP OR7A10 NSUN5P1 PLEKHB1 TMEM147-AS1 ZBBX CES3 BRD4 DUSP4 GTPBP10 BRINP1 E4F1 LGSN ZNF692 PTBP1
PSMB2 CDK3 DGLUCY FKBP10 GEMIN4 SNRPD3 DGCR8 INPPL1 RHPN1-AS1 SEMA6A RHOT2 FKBP4 CA1 GALNT7 FGFR1 ASIC1 TBL3 ST7 ILF3 CCNO ABCC1 LY6G5C NCAN EYA2 ENOSF1
IFNA21 RNASE2 NEIL1 CCDC85B PACSIN3 PLP2 ACTN1 KCND3 NEK11 DTNB ERMAP ZNF273 ITGA3 IPO13 GTPBP1 TMEM63A SPECC1L ADAMTS6 TCF25 BARX1 TARP MGAT4C SAMM50 PATZ1 SQOR
DRAP1 SETD1A ATP8B4 PODXL NSUN5 AKR1B1 UCP1 KIF13A S100A8 RGSL1 SLC25A6 RHBDF1 LPCAT1 REN TDRD12 KCNN2
